# NVP-BHG712_KATO III

Organism: Homo sapiens
Source: Harmonizome dataset Tahoe Therapeutics Tahoe 100M Perturbation Atlas
Set type: drug perturbation
Association: gene-drug perturbation associations by differential expression of gene following drug perturbation
Measurement: gene expression by RNA-seq

NVP-BHG712 perturbation in KATO III cell line (Tahoe Therapeutics)

Increased expression (100):
GAPDH, GFPT1, CEACAM5, GPRC5A, GOLGA4, LOC112694756, PDIA3, SEPTIN9, PABPC1, SPTBN1, EIF1, AKAP9, PLEC, HSP90B1, CALR, PDIA6, P4HB, TMBIM6, HYOU1, EZR, AKAP13, AVL9, PPP1R15A, FTL, SNX9,
S100A6, KRT18, ARHGEF12, HSP90AB1, TAX1BP1, RTN4, ANXA2, FTH1, GARS1, UBE2H, B2M, NDRG1, POTEF, BCL2L1, PICALM, ITGA2, EEF2, MUC17, FAT1, TNFRSF21, TMC5, ADAM9, MACC1, RPS25, DSTN,
TPM4, TXNRD1, ARCN1, HKDC1, LYZ, MYH9, CTNNA1, MINDY2, EMP1, EIF4A2, RAB6A, SMAD3, ERO1A, ARHGAP42, CLDN7, TES, SRP54, ESRP1, MAL2, P4HA1, TMF1, CLTC, DSPP, TNFRSF10B, HERPUD1,
MBNL2, RPL39, PKM, SPINT2, PCBP2, IQGAP1, RPS12, ITGB1, EXT1, CALU, STK24, PPDPF, MANF, LIPH, NFAT5, KIDINS220, KTN1, BPTF, EIF2AK1, UBC, ZFAND3, HDLBP, RHOA, LDHA, SEC31A

Decreased expression (100):
NPSR1, FGFR2, GMDS, MAML2, HSP90AA1, EHBP1, ATF7IP2, CDK6, KLF5, TMSB10, RUNX1, LMO7, TRPS1, PTMA, IMMP2L, TFRC, CEMIP, HNRNPA2B1, INTS6, POF1B, LCN2, CYP3A5, SLCO1B3-SLCO1B7, DIAPH2, ATXN1,
ARHGAP32, CATSPERB, IFRD1, SLC6A14, PTPRK, HSD17B12, H1-0, KRT8, CEACAM6, ANO1, TANC1, EZH2, ANLN, TM4SF1, ATP1B1, DIAPH3, ECT2, SYNE2, SLC25A51, MTUS1, ARHGEF3, AGAP1, ADAM32, FUS, EYA2,
EPB41L2, SOX4, POLA1, RBM39, E2F3, AHR, COTL1, SPATA13, SLC12A2, EGLN3, TNIK, ZSWIM6, EFNB2, WWOX, VTI1A, SUPT3H, PTPRB, SP100, RPL38, HMGB1, NUFIP2, ARHGAP6, XYLT1, CTNNB1, TAS2R14,
TLE4, DDX5, STAT1, HSPH1, LUC7L3, LMNA, BRIP1, MED13, PRKCA, SPIDR, BACE2, AUTS2, TIAM2, YAP1, IGSF9B, OGDH, DEK, TBL1XR1, RFC3, RRM2, GNGT1, XAF1, NABP1, DGKH, PEAK1
